Organism: Rattus norvegicus
Source: Enrichr library Drug Perturbations from GEO
Set type: genes differentially expressed after treatment with a drug or compound
Resource: http://www.ncbi.nlm.nih.gov/geo/

Up-regulated or higher (218):
Acbd5, Acta1, Acyp2, Alcam, Ank2, Nat8l, Atp1a3, Atp5f1e, Atp5mf, Atp5mg, Atp5mk, Atp5pd, Bcas1, Bex2, Cd83, Chchd10, Chchd2, Cops6, Cox4i1, Cox6a1, Cox6c, Cox7a2, Cox7b, Cox7c, Dao,
Dbi, Dhx9, Dynll2, Eef1a1, Eef1b2, Eif3m, Eif4a2, Eml2, Eno2, Enpp2, Erh, Flot1, Gabarapl1, Gabra1, Gabrg2, Got1, Gpm6a, Gpm6b, Grifin, H2az1, Hbb-b1, Hint1, Hsp90aa1, Hspa4, Hspa5,
Hspe1, Itfg1, Itih3, Limk1, Hbbl1, Eef1a1l2, LOC100362049, LOC100912086, LOC257642, LOC363306, LOC503175, Ndufs6, Rpl37a-ps12, LOC679885, Ly6h, Map2, Mbp, Metrn, Mobp, Mrfap1, Mrpl20, Mrpl33, Mrpl41, mt-Nd1, mt-Nd3,
Mtmr6, Nap1l2, Nap1l5, Napb, Ndfip1, Ndn, Ndrg2, Ndufa1, Ndufa2, Ndufa6, Ndufb1, Ndufb11, Ndufb2, Ndufs5, Nefh, Nefm, Nek7, Nup153, Pafah1b1, Pbx3, Pcbp2, Pfdn2, Pfdn5, Pfdn6, Pgk1,
Phpt1, Pkm, Plcl1, Plcxd3, Plp1, Polr2k, Ppia, Ppp1cb, Prkar1b, Prpf19, Psmb1, Psmb6, Rack1, Reep5, Resp18, Prxl2a, Rhoa, Rpl12, Rpl13a, Rpl17, Rpl19, Rpl21, Rpl22l1, Rpl23, Rpl23a,
Rpl24, Rpl26, Rpl27, Rpl27a, Rpl30, Rpl31, Rpl32, Rpl34, Rpl35, Rpl36a, Rpl36al1, Rpl37, Rpl38, Rpl4, Rpl5, Rpl6, Rpl7, Rpl9, Rplp1, Rpn1, Rpn2, Rps11, Rps12, Rps14, Rps15,
Rps15a, Rps16, Rps17, Rps18, Rps19, Rps20, Rps21, Rps23, Rps25, Rps26, Rps27, Rps27a, Rps28, Rps29, Rps3, Rps3a, Rps4x, Rps5, Rps6, Rps8, Rps9, RT1-A3, RT1-CE12, Rtn1, Rtn4,
Scg2, Scn1a, Selenof, Selenow, Sem1, Serinc1, Serpine2, Sfr1, Slc22a17, Snhg4, Snrpel1, Sparc, Sparcl1, Sptan1, Srp14, Sst, Stk32c, Sumo1, Swi5, Timm8b, Tm2d3, Tma7, Tmem130, Tmem41b, Tmsb4x,
Tmt1a, Tomm7, Tpt1, Tsc22d3, Tstd3, Ttr, Uba3, Uba52, Uqcc2, Uqcr10, Uqcrb, Uqcrc1, Uqcrh, Uqcrq, Vdac3, Wtap, Ythdf2, Ywhag

Down-regulated or lower (382):
Rab11b Nckap1 Mccc2 RT1-Da Ppp2ca Lamtor5 Actb Flcn Rab18 Cox5a Copa Eno1 Cyp51 Ublcp1 Bhlhe41 Paqr6 Rab14 Atf4 Acsbg1 Mapt Scd G6pd Myl12b Fcer1g Ctsb
Dbndd2 Elovl1 Slc25a46 Kcna1 Sytl2 Atp5f1d Sdc4 Tpi1 Rsrp1 S100b Synj1 Pfkp Klk6 Emc7 Lxn Gpr37 Idi1 Arf1 Adgrg1 Msmo1 Ppib Ppt1 Ppp2r1a Cmtm5 Septin4
Cpd Appl2 Kat2b Nefl Cfl1 Slc3a2 Glud1 Mbd2 Itm2c Acy1 Hmgn3 Pabpc1 Prtfdc1 Cap1 Sncb Fads1 Ap2m1 Fez1 Fmnl2 Ywhaq Sgcb Prnp Atp6v1d Auh Rps2
Sar1a Cnp Idh3a Atp1a2 Reln Ptma Tmcc3 Pip4k2a S100a16 Slc17a6 Usp14 Insig1 Slc6a1 Lmbrd1 B2m Capns1 Dnpep Gdi2 Snhg11 Rell2 Rab1a C12h12orf76 Kcmf1 Atp6v0d1 Tmem176b
Lcmt1 Sema6d Ndufa8 Fabp5 Ube2o Ubqln1 Rapgef2 Ywhab Zc3h15 Atp6v1e1 Ckmt1 Set Cdk2ap1 Tecr Slc25a3 Dazap2 Mlc1 Hmgb1 Cpe Aqp4 Fabp7 Dstn Calb1 Hnrnpa0 Rtcb
Dbp Cnn3 Hsp90ab1 Cstb Clta Ppp1r14a LOC100912093 Slc25a4 Shfl Ttc3 Gars1 Cd9 Me1 Pebp1 Stmn2 Clk1 Gdi1 Dynll1 Dlst Scp2 Fn1 Glul Sc5d Lamp2 Pea15
Eif4h Pvalb Lyz2 Fdps Ywhaz Apod Gcsh Agt Eif3c Cplx1 Slc12a2 Rpl8 Ndrg1 Trim2 Nptx1 Ghitm Mrpl53 Pdha1 Mid1ip1 Psat1 Papss1 Ahcyl1 Stx7 Tf Stxbp3
Eef1a2 Lingo1 Gja1 Taldo1 Mif mt-Co1 Prkcsh Impdh2 Sumo2 Pnp Tuba1c Trnp1 Hadhb Pcp4l1 Tppp3 Fth1 Id2 Mag Ywhah Cnbp Itm2b Fkbp1a Sirt2 Rbbp4 Wdr13
Cd74 C1ql1 Atp1a1 Litaf Slc20a1 Sypl1 Tmbim6 Anapc5 Golga7 Dad1 Hmgcs1 Pon2 Olfm1 Tspyl4 P4hb Dynlrb1 Hnrnpc Ppp2cb Clu Mycbp2 Rcan2 Atp1b1 Sncg Hsd17b10 Ppp1ca
Rpl28 Fgf13 Gnas Plekhb1 Olig1 Aars1 Aldoc Bcat1 Retsat Gapdh Morf4l2 Rhob Sqle Mog Marcksl1 Qdpr Akr1b1 Srrm2 Gpr37l1 LOC100361467 Npc2 Hibadh Ankrd46 Ednrb Spcs1
Fus Borcs7 Tubb2b Eif5 Gdf1 Atp5f1a Txnip Trh Epb41l3 Snrpn Dctn1 Pmp22 Eef1d Enoph1 Sec11c S100a10 Gamt Tent4b Ckb Tpp1 Pcsk1n Vim Mllt11 LOC100912446 Pcna
Eif3f Gstm7 Cdc50a Arxes1 Sod1 Slc4a4 Tcf25 Slc25a1 Ddx1 Aldoa Hmgb1-ps33 Ntsr2 Tubb4a Wscd1 Agpat4 Mgst1 Hoxb5 Ctss Ddx17 Sulf2 Slc25a5 Rtn3 Ube3al1 Aatk Gstt3
Ankrd13a Ociad1 Hcfc1r1 Rnf13 Abi2 Evi2a Myrf Actg1 Akr1a1 Atp5mc2 Slc2a1 mt-Cytb Cldn11 Napa Rpl10 Atp5f1c Cfap20dc Vcp Dusp15 Gstp1 Rraga Btg1 Rac1 Septin8 Cdip1
Fnta Kifbp Ppp1cc Rbm5 Smox Fbxo6 Rps2-ps42 Rpl3 Ina Tagln3 Zwint Nsg2 Cat Hoxa5 Mtch1 Rnaset2 Cxcl14 Atg3 Plekhb2 Prph Hnrnpk Ptgds Plekhh1 Dnm1 Cd63
Ctnna1 Laptm4b Ncdn Srsf5 Apoe Gfap Rab6a Oaz1 App Glo1 Atp1b2 Cdc37 Atp6v1a Ampd3 Atp6v1f Aspa Bend6 Saraf Rnf5 Atp6v1g1 Hnrnph1 Cyc1 Prdx1 Rhog Nsfl1c
Cd24 Wdr83os Slc3a1 Hexb Calm3 Ogdh Pllp

Gene list: phenytoin 1775 rat GSE2880 sample 2670
Study: GSE2880
